Organism: Homo sapiens
Source: Harmonizome dataset LINCS L1000 CMAP Signatures of Differentially Expressed Genes for Small Molecules
Set type: small molecule perturbation
Association: gene-small molecule associations by differential expression of gene following small molecule perturbation
Measurement: gene expression by L1000 assay

Increased expression (317):
ZSCAN18, ELOB, LEF1, RUNX3, BHMT2, USP22, JMJD1C, DHRS7, TUSC3, FOLR1, APLP2, STAT1, PIR, CAV1, CLU, EGFL6, AKR1C3, ZNF318, ATP2C1, PLAAT4, RNASET2, TMEM176B, IFRD2, CXCL14, H2BC12,
CDC42, MN1, CST3, ENPP2, ATXN1, CTSL, KCNJ15, CADM1, MAP2K3, FOS, TGFBI, EGR1, ADGRF5, SCG5, KMT2A, CXCL8, TMEM158, S100A4, GDE1, MXI1, CD86, IL2RB, RTN1, DST, SRC,
SPARCL1, SPOCK1, ZNF264, SNAI2, GALNT12, SEL1L3, CYP1B1, SAMD4A, SLC7A8, ANPEP, PLEKHB2, LAMP2, ANXA10, FBLN1, EEF1A2, GUCY1B1, GUCY1A1, PRDX2, ACTN1, NID1, HEY1, TSPAN3, ERBB4, CSNK1A1, AQP1,
LGALS2, IRF9, MICB, C1QTNF3, SOX9, PTN, ENO2, WEE1, GDF15, CMTM6, SFN, SIK3, ZBTB35, MBNL2, CDH11, IFI6, DUSP10, GNPDA1, FEZ2, SERPINB3, ADH1B, CLDN10, SLC37A4, ENPEP, UCHL1,
PHLDA1, REG1A, METRN, PTGS1, FABP7, UBE2A, FMO2, KLHL24, GAD1, H2BC12L, NTS, EFNB2, PDZK1, PLEKHA5, SRGN, CYBA, KLK11, AKR7A3, PRR7, ANOS1, ANO3, DIPK1A, ALDH1A1, FRZB, TRIO,
COG7, PRPF4, ZNF267, SST, GPX3, STX1A, LAPTM4B, H2BC9, CFD, EPB41L3, HSPA6, HOMER2, ALDH1A3, KCNJ16, MAN2B2, TNNT1, FOSL1, SYNE2, WT1, H3C10, TGM2, HLA-DQA1, LAMC1, MAFB, CCR2,
FOSB, TIMP3, CDH6, EGR2, PRKCI, GUSBP3, TFF1, AGT, DNTTIP2, CHI3L1, THBD, FASTKD5, CCL5, KYNU, VDAC1, SPP1, PLA2G7, MAPKAPK3, XIST, EDEM1, CD36, GNAL, SH2D1A, PDK4, COL2A1,
TWIST1, PNMA1, ADIRF, ZNF331, MYC, BECN1, STC1, HHEX, TM7SF2, ARPP19, STEAP1, MSX1, CD52, TRAF3IP3, SLC7A11, CKLF, IL6ST, CD47, EIF5A, HLA-DPA1, ALCAM, GCLC, ECM1, PXMP2, SPON1,
TPP1, ZNF91, CTTN, SDC3, SULT1C2, LEPROT, WFDC2, PIEZO2, TFPI2, CHERP, NELL2, NR3C1, ZBTB18, SF1, TIPARP, CST1, RSL1D1, FABP4, ATP6V0B, MMP3, TSPAN7, TCTN1, ADD3, PLIN2, PRKCB,
EGR3, CFB, CCN2, KCNE4, EPHX1, FOXJ3, PTHLH, EIF4G3, DRAP1, SHC1, H1-2, ME1, MINDY1, OLFM4, NQO1, TRIB2, UQCRQ, CXCL13, GBP1, GHR, GRIA2, TRBC1, RAI2, RASGRP1, ZFR,
BHLHE41, MIR22HG, TNFRSF12A, LOX, DMTF1, DNPH1, FXYD2, ADAM12, HSPB8, H4C8, PCBP2, TAPBP, VEGFA, SLC6A8, ROBO1, NPY, CD8A, CLGN, CFI, HMOX1, SPRY2, TSPAN6, LAMP3, REL, GNG10,
FGFR3, COXFA4L2, IDS, TICAM1, RNMT, NDUFA1, BIRC3, SNX10, SLC75A1, CXCL10, SLC17A3, CPD, SLCO1B3, ITPR1, MCTP1, HBEGF, HLA-DMA, ABHD2, CTSD, PERP, UGCG, CD81, PROS1, SOD2, GEM,
SLC39A6, FJX1, ALDH5A1, ESR1, CTSO, P4HTM, HDAC9, RGS5, MT1M, RETREG1, DCLK1, ATF3, FBP1, THY1, 1060P11.3, CHRDL1, EMP3

Decreased expression (238):
FCGBP, PMP22, LSM6, RGS2, TLE1, PSD3, KPNA2, MKNK1, MB, NMI, PKM, MET, IGHM, EBP, VSIG4, SLPI, HOPX, PPP2R5E, CLEC5A, DDIT4, CDC42EP4, ZWILCH, ANXA3, MYO6, TYMS,
GABRP, CALR, SCEL, MALL, VPS28, HSPH1, CD14, DPYSL2, WDR45B, PCNA, DCK, IL1R2, DSTN, TOP2A, NARF, ZDHHC6, CA1, STX7, GDI2, FANCI, TXLNA, CDC20, SMS, PBK, SDC4,
TCP1, PCLAF, ELF5, IVNS1ABP, SLC2A10, BLNK, IGSF3, NANS, FGFR2, STIP1, PTX3, MELK, MRPL12, HSP90AB1, PTMA, ACSL3, KLK5, PAPSS2, PON3, JMJD6, TOB1, MGP, KRT14, CENPU, IARS1,
DLK1, CDK1, SERPINA5, SEMA3C, DNAJA1, GABBR2, JADE2, SEL1L, CKS2, RRBP1, RAB15, CANT1, TLE4, CD164, HMGB2, RAD23B, CCNA2, COL3A1, VGLL4, CYB5R2, IGKV1-5, PRODH, H4C3, CSRP1, LIMCH1,
NDUFA8, LYPLA1, MARCKS, SLC5A3, HSPE1, MTHFD2, POLE2, PROM1, GINS1, VCAN, ASPM, DEPP1, EEF1D, CD24, XBP1, IGLV2-23, TMEM100, FABP1, LBR, SMC4, GUSBP11, PIGB, COL16A1, ME2, SNRPB,
PACSIN3, MAL, PMM2, CDC25B, FERMT1, LTF, NEDD9, DCN, SCGB2A2, STOM, HPGD, HSPA8, KRT5, GNAQ, FRY, WASHC4, EIF1AY, S100A7, G3BP1, GLUL, ATP1B1, BACE2, PIK3R1, CCNC, IGKC,
SOX4, DNAJC9, PLXND1, SFTPB, GTF2A2, MTUS1, IDH3B, PTGER2, HSP90AA1, ADAM10, FBL, TCN1, SPINK1, TNNC1, MREG, NEK7, MZB1, IGL, TSPAN13, PNP, HSPA1A, KRT15, SRSF3, DDX3Y, SRSF1,
USP1, LYPD1, HSPD1, UGT2B17, TUBB4B, BIK, HOXB7, RPS27L, PSMG1, SAT1, JCHAIN, SPDL1, EFEMP1, ABCF3, SRSF7, CEACAM7, XPO1, PPP3CA, UAP1, CMAHP, NOP56, RPS4Y1, TNFSF10, ATMIN, GLRX,
GRN, S100A9, MPO, KCTD12, EIF4A3, TPD52L1, COL8A2, NR1H2, KIF2C, SFRP1, RARRES1, TBC1D4, CEACAM1, CCNB2, ST6GAL1, HLA-DRA, LUM, AHSA1, PIP, AMIGO2, STAR, PDS5A, CACYBP, LRRC8D, SORL1,
AUTS2, ANP32E, HEPH, HEATR1, SPARC, FXYD5, BPHL, MKNK2, UGP2, EFR3A, PTGER4, SYNCRIP, GTPBP8

Gene set: BRD-K79090631_CGP-60474_HCC515_24_h_0.04_um
